Gene set: Citalopram (hydrobromide)_SW 1088
Species: Homo sapiens
Database: Harmonizome dataset Tahoe Therapeutics Tahoe 100M Perturbation Atlas
Description: Citalopram (hydrobromide) perturbation in SW 1088 cell line (Tahoe Therapeutics)
Set type: drug perturbation
Association: gene-drug perturbation associations by differential expression of gene following drug perturbation
Measurement: gene expression by RNA-seq

Increased expression (100):
- HSPA5 (heat shock protein family A (Hsp70) member 5)
- HOOK2 (hook microtubule tethering protein 2)
- TENT5A (terminal nucleotidyltransferase 5A)
- ERRFI1 (ERBB receptor feedback inhibitor 1)
- STC1 (stanniocalcin 1)
- DCBLD2 (discoidin, CUB and LCCL domain containing 2)
- MORF4L2 (mortality factor 4 like 2)
- ARRDC3 (arrestin domain containing 3)
- NAMPT (nicotinamide phosphoribosyltransferase)
- JARID2 (jumonji and AT-rich interaction domain containing 2)
- ATP13A3 (ATPase 13A3)
- CSMD2 (CUB and Sushi multiple domains 2)
- PRKCA (protein kinase C alpha)
- MGAT5 (alpha-1,6-mannosylglycoprotein 6-beta-N-acetylglucosaminyltransferase)
- FTH1 (ferritin heavy chain 1)
- TRA2A (transformer 2 alpha homolog)
- SRP72 (signal recognition particle 72)
- DLG1 (discs large MAGUK scaffold protein 1)
- RPL23 (ribosomal protein L23)
- STXBP1 (syntaxin binding protein 1)
- SEL1L (SEL1L adaptor subunit of SYVN1 ubiquitin ligase)
- IGFBP3 (insulin like growth factor binding protein 3)
- ANKHD1 (ankyrin repeat and KH domain containing 1)
- SCAF11 (SR-related CTD associated factor 11)
- PLEC (plectin)
- COL6A3 (collagen type VI alpha 3 chain)
- CXCL3 (C-X-C motif chemokine ligand 3)
- SND1 (staphylococcal nuclease and tudor domain containing 1)
- RNF38 (ring finger protein 38)
- NKD1 (NKD inhibitor of Wnt signaling pathway 1)
- SPAG9 (sperm associated antigen 9)
- ESCO1 (establishment of sister chromatid cohesion N-acetyltransferase 1)
- SMG1 (SMG1 nonsense mediated mRNA decay associated PI3K related kinase)
- NRXN3 (neurexin 3)
- SLC35F5 (solute carrier family 35 member F5)
- COL5A1 (collagen type V alpha 1 chain)
- NBEAL1 (neurobeachin like 1)
- CAPN2 (calpain 2)
- KIRREL1 (kirre like nephrin family adhesion molecule 1)
- HNRNPA2B1 (heterogeneous nuclear ribonucleoprotein A2/B1)
- ROBO2 (roundabout guidance receptor 2)
- PRELID2 (PRELI domain containing 2)
- LMAN1 (lectin, mannose binding 1)
- CDH13 (cadherin 13)
- PARP14 (poly(ADP-ribose) polymerase family member 14)
- SEPTIN10 (septin 10)
- ITGA3 (integrin subunit alpha 3)
- CTSB (cathepsin B)
- UACA (uveal autoantigen with coiled-coil domains and ankyrin repeats)
- SLC4A7 (solute carrier family 4 member 7)
- TMEM167A (transmembrane protein 167A)
- TTC3 (tetratricopeptide repeat domain 3)
- KANSL1 (KAT8 regulatory NSL complex subunit 1)
- SEC63 (SEC63 protein translocation regulator)
- PSD3 (pleckstrin and Sec7 domain containing 3)
- CTDSPL2 (CTD small phosphatase like 2)
- SLC2A13 (solute carrier family 2 member 13)
- FBXW11 (F-box and WD repeat domain containing 11)
- CD55 (CD55 molecule (Cromer blood group))
- FLNA (filamin A)
- MBD5 (methyl-CpG binding domain protein 5)
- FCHO2 (FCH and mu domain containing endocytic adaptor 2)
- N4BP2L2 (NEDD4 binding protein 2 like 2)
- TMEM161B (transmembrane protein 161B)
- SLC5A3 (solute carrier family 5 member 3)
- IL6 (interleukin 6)
- DTNA (dystrobrevin alpha)
- LRCH1 (leucine rich repeats and calponin homology domain containing 1)
- PCCA (propionyl-CoA carboxylase subunit alpha)
- ERC1 (ELKS/RAB6-interacting/CAST family member 1)
- UBR4 (ubiquitin protein ligase E3 component n-recognin 4)
- CCDC93 (CCC complex scaffolding subunit CCDC93)
- ZNF292 (zinc finger protein 292)
- HPCAL1 (hippocalcin like 1)
- CD46 (CD46 molecule)
- RINT1 (RAD50 interactor 1)
- NECTIN3 (nectin cell adhesion molecule 3)
- SLC2A3 (solute carrier family 2 member 3)
- GFPT1 (glutamine--fructose-6-phosphate transaminase 1)
- FBXW7 (F-box and WD repeat domain containing 7)
- SERPINA1 (serpin family A member 1)
- MKLN1 (muskelin 1)
- SREBF2 (sterol regulatory element binding transcription factor 2)
- LUC7L2 (LUC7 like 2, pre-mRNA splicing factor)
- TMF1 (TATA element modulatory factor 1)
- IFT88 (intraflagellar transport 88)
- L1CAM (L1 cell adhesion molecule)
- LASP1 (LIM and SH3 protein 1)
- KANSL3 (KAT8 regulatory NSL complex subunit 3)
- GDI2 (GDP dissociation inhibitor 2)
- PHF14 (PHD finger protein 14)
- PGM3 (phosphoglucomutase 3)
- FAM193A (family with sequence similarity 193 member A)
- MAT2B (methionine adenosyltransferase 2 non-catalytic beta subunit)
- ARHGAP35 (Rho GTPase activating protein 35)
- COL4A2 (collagen type IV alpha 2 chain)
- EEF2 (eukaryotic translation elongation factor 2)
- RALA (RAS like proto-oncogene A)
- KAZN (kazrin, periplakin interacting protein)
- MALT1 (MALT1 paracaspase)

Decreased expression (100):
- MT2A (metallothionein 2A)
- GAPDH (glyceraldehyde-3-phosphate dehydrogenase)
- SERPINE1 (serpin family E member 1)
- TGFBI (transforming growth factor beta induced)
- FN1 (fibronectin 1)
- FTL (ferritin light chain)
- TIMP3 (TIMP metallopeptidase inhibitor 3)
- TMSB10 (thymosin beta 10)
- PKM (pyruvate kinase M1/2)
- MT1X (metallothionein 1X)
- HLA-B (major histocompatibility complex, class I, B)
- POTEF (POTE ankyrin domain family member F)
- HIP1 (huntingtin interacting protein 1)
- HIPK2 (homeodomain interacting protein kinase 2)
- SDC4 (syndecan 4)
- VIM (vimentin)
- ANXA2 (annexin A2)
- TFPI (tissue factor pathway inhibitor)
- TPM4 (tropomyosin 4)
- MAP1B (microtubule associated protein 1B)
- CALU (calumenin)
- SPARC (secreted protein acidic and cysteine rich)
- EGFR (epidermal growth factor receptor)
- TMEM158 (transmembrane protein 158)
- EMP1 (epithelial membrane protein 1)
- LOX (lysyl oxidase)
- MSN (moesin)
- COL1A2 (collagen type I alpha 2 chain)
- CALD1 (caldesmon 1)
- SOD2 (superoxide dismutase 2)
- PHLDA1 (pleckstrin homology like domain family A member 1)
- F3 (coagulation factor III, tissue factor)
- TPST1 (tyrosylprotein sulfotransferase 1)
- LDHA (lactate dehydrogenase A)
- JUN (Jun proto-oncogene, AP-1 transcription factor subunit)
- S100A6 (S100 calcium binding protein A6)
- ZMYND8 (zinc finger MYND-type containing 8)
- AKAP12 (A-kinase anchoring protein 12)
- TXNIP (thioredoxin interacting protein)
- SEPTIN7 (septin 7)
- RND3 (Rho family GTPase 3)
- SSBP2 (single stranded DNA binding protein 2)
- AKAP9 (A-kinase anchoring protein 9)
- MYH9 (myosin heavy chain 9)
- TAGLN2 (transgelin 2)
- NDRG1 (N-myc downstream regulated 1)
- NEDD4L (NEDD4 like E3 ubiquitin protein ligase)
- RPL15 (ribosomal protein L15)
- PPIB (peptidylprolyl isomerase B)
- CAV1 (caveolin 1)
- ACTR2 (actin related protein 2)
- RNF24 (ring finger protein 24)
- RPL37A (ribosomal protein L37a)
- XPO1 (exportin 1)
- EIF4G3 (eukaryotic translation initiation factor 4 gamma 3)
- HIF1A (hypoxia inducible factor 1 subunit alpha)
- VEGFA (vascular endothelial growth factor A)
- H3-3B (H3.3 histone B)
- RLF (RLF zinc finger)
- ADM (adrenomedullin)
- DSTN (destrin, actin depolymerizing factor)
- MICAL2 (microtubule associated monooxygenase, calponin and LIM domain containing 2)
- INHBA (inhibin subunit beta A)
- ITGA5 (integrin subunit alpha 5)
- COL6A1 (collagen type VI alpha 1 chain)
- ZFP36L1 (ZFP36 like 1 zinc finger CCCH-type)
- EIF3A (eukaryotic translation initiation factor 3 subunit A)
- LOC112694756 (uncharaterized LOC112694756)
- P4HA1 (prolyl 4-hydroxylase subunit alpha 1)
- ENO1 (enolase 1)
- RPL28 (ribosomal protein L28)
- KDM4B (lysine demethylase 4B)
- ANXA5 (annexin A5)
- SERPINE2 (serpin family E member 2)
- CD63 (CD63 molecule)
- JMJD1C (jumonji domain containing 1C)
- ANKRD17 (ankyrin repeat domain 17)
- HLA-C (major histocompatibility complex, class I, C)
- HSP90AB1 (heat shock protein 90 alpha family class B member 1)
- PDZD2 (PDZ domain containing 2)
- POMP (proteasome maturation protein)
- GCC2 (GRIP and coiled-coil domain containing 2)
- AHNAK (AHNAK nucleoprotein)
- PABPC1 (poly(A) binding protein cytoplasmic 1)
- RPS6 (ribosomal protein S6)
- TBC1D8 (TBC1 domain family member 8)
- WDR43 (WD repeat domain 43)
- RNF145 (ring finger protein 145)
- RASAL2 (RAS protein activator like 2)
- VDAC1 (voltage dependent anion channel 1)
- USP34 (ubiquitin specific peptidase 34)
- RNF216 (ring finger protein 216)
- UBC (ubiquitin C)
- BIRC3 (baculoviral IAP repeat containing 3)
- ALCAM (activated leukocyte cell adhesion molecule)
- TRAM1 (translocation associated membrane protein 1)
- RPLP0 (ribosomal protein lateral stalk subunit P0)
- P4HA2 (prolyl 4-hydroxylase subunit alpha 2)
- RCOR1 (REST corepressor 1)
- RSAD2 (radical S-adenosyl methionine domain containing 2)
